Organism: Homo sapiens
Source: Enrichr library L1000 Kinase and GPCR Perturbations
Set type: genes differentially expressed after knockdown, knockout, mutation or overexpression of the named gene
Resource: https://clue.io/

Up-regulated or higher (300):
AATF, ABHD18, ACAD10, ADCY9, ADPRH, ADRA2B, AFM, AGAP2, AGRP, AHSA1, AKAP11, ALPL, APOL3, ARHGAP45, ARHGEF5, ARL3, ASB1, ASTN1, ATP10B, ATP6V0D1, AVPI1, AXIN1, B4GALT7, BCAM, BID,
BRD4, BTG4, BTNL3, C14orf93, C3orf36, C6orf15, C8B, CACNB4, CALCOCO1, CAPN5, CARD9, CCDC30, CCDC33, CCND2, CCR8, CD180, CD3G, CDCP1, CDKL1, CDKL2, CELSR3, CFAP74, CGRRF1, CHD4, CHPF,
CHTOP, CIITA, CLCNKB, CLK2, CLMN, CLTA, CNNM4, CORIN, CR1, CRYBG2, CSNK2A1, CTNNA3, CXCR1, CYBC1, CYLC2, CYP2A7P1, CYP7A1, DCAF13, DDR1-DT, DIAPH3, DKFZP434C153, DKK2, DLG3, DMP1, DPP8,
DPY19L1P1, DVL2, EDA, EGOT, EIF3H, EMC3, ENO1, EPS8L3, ESRRB, EXOSC5, FAM174B, FETUB, FKBP9, FOXD2, FOXE3, FOXN1, FUBP3, FXR1, FZD7, GAN, GAPDH, GBX2, GFER, GFRA2, GGPS1,
GGT5, GNAT3, GPNMB, GPR171, GPR39, GPR68, GRAMD1C, GRAP2, GRIK4, GRIN1, GRK3, GYPE, HAND1, HARS2, HAUS2, HECA, HECTD3, HEPH, HEXA, HLX, HMGN4, HSD17B1, HTR2A, HYAL4, IFT20,
IFT56, IKZF1, IL33R, IL5RA, IL9, IMPG2, ING4, IRAG2, ITGB3BP, KANSL3, KCNH4, KIF17, KLHL18, KLK14, KRT16, KRT38, KRT84, LCOR, LDHC, LHCGR, LIG3, LIN37, LMF1, LSM12, LUZP1,
LZTS1, MAG, MAP1S, MAP2, MAP2K5, MCOLN3, MDM2, MEA1, MED27, MED7, MEPE, MMP26, MOB3B, MOCS1, MSH3, MT1G, MT1HL1, MTMR10, MYO1C, NDST3, NEUROG3, NFKB2, NHERF2, NHERF4, NIPAL2,
NTNG1, NUDCD3, NUDT11, NUDT7, NUP37, NYX, OR3A2, P2RX7, P3H1, PAX1, PCSK2, PDE3A, PHACTR4, PHF20, PIM2, PIN4, PKNOX1, PLEC, POU5F1P3, POU6F2, PRG3, PRKN, PRO2012, PRPF3, PRR14,
PTGER1, PTGER3, RAB11FIP1, RAB2A, RAG1, RAP1GAP, RASAL1, RBCK1, RBM34, RFPL1S, RGS16, RNF19B, RORA, RPF1, RPGR, RPL15, RPS16, RPS2P45, RPS3, RPS8, RS1, RUNX2, S100G, SAMD4B, SEC24D,
SEMA3D, SERPIND1, SGK2, SH2D3C, SHARPIN, SHH, SLC25A1, SLC35F5, SLC4A7, SLC6A5, SLC9A5, SMIM2, SNIP1, SNX10, SNX3, SOAT2, SOX1, SOX14, SOX30, SP110, SPACA1, SSX2IP, SSX7, ST3GAL5, SULT1A1,
SULT1A2, SUSD5, SYT12, TAC3, TAF10, TAPBP, TAPBPL, TAS2R16, TBX2, TEAD4, TEDAR, TEX15, THRB, TM2D1, TMOD2, TNKS2, TNNI3K, TPT1P8, TREH, TRMT9B, TTLL12, TUBB1, TWNK, U2AF1, UBE2W,
UBXN6, UNC13A, UNC5B, USP25, USP29, USP46, VPS37B, WDCP, WDR5B, XCR1, XKR8, XYLB, ZBTB6, ZNF215, ZNF225, ZNF277, ZNF287, ZNF460, ZNF701, ZNRF4, ZSCAN32, ZSCAN9, ZSWIM1, ZSWIM8, ZZEF1

Down-regulated or lower (300):
ABCB11, ABCB4, ABCC9, ABHD10, ACAT1, ACAT2, ACTR8, ADAMTSL2, ADORA1, ADRM1, AGER, AK1, ANKRD34C, ANKS1B, APC2, AQR, ARHGEF3, ATF5, ATP5PF, AVIL, BABAM1, BHLHE41, BIN3-IT1, BLOC1S1, BRCA2,
BRD7, BRMS1, C2orf72, C8A, CA8, CAB39L, CCDC134, CCDC181, CCDC25, CCN1, CD58, CDC5L, CDCA3, CDH6, CDK10, CDKN2B, CFAP45, CHD9, CHMP4A, CHRD, CLCN1, COMMD4, COPS7B, CRYGC, CSRNP3,
CTDSP2, CYP2D6, CYRIB, DAB1, DDB2, DDX17, DENND4B, DERA, DLEC1, DNAAF8, DRC3, DUX4L8, EID1, ELK4, ELP5, EP400, EPHA5, ERLIN2, ETV3, EVI5, EXTL2, F2RL3, FAM124B, FAM131B, FLJ20712,
FOXJ1, GABPB1-IT1, GABRB2, GAD1, GAST, GBA3, GFOD3P, GGA2, GIPR, GNAI3, GNAO1, GOLGA2P5, GOLIM4, GRIN2C, GRIP1, GRK1, GSTA3, GTF2A1, GTPBP4, GYS2, H2BC13, HADH, HAUS3, HCFC1, HES2,
HGH1, HIP1, HIPK3, HIVEP1, HNRNPUL1, HOXD9, HTR6, IFNA17, IFRD2, IFT38, IGF2-AS, IGHG1, IL15, IL19, INPP5E, IPO4, IREB2, IRS4, JPT2, KCND1, KCNJ5, KCNK10, KHNYN, KIFC3, KIR3DX1,
KRT31, KRTAP5-9, LAPTM4A, LBX1, LECT2, LHFPL6, LINC01587, LIPE, LMCD1, LMF2, LMO1, LOC100130331, LOC100130741, LRRC36, LSM5, LTA, MAGEB4, MAP3K12, MARCHF3, MARCKS, MASP1, MAST4, MAT1A, MBTPS2, MEG3,
MEX3D, MFGE8, MRM1, MRM2, MRPL44, MS4A2, MTMR1, MTMR9, MTNR1B, MYL12A, NDUFA7, NDUFAF1, NDUFB2, NFIL3, NGFR, NHLRC2, NPAS2, NPY2R, NR2F6, NRCAM, NTN3, NUDT13, NUP160, NUP62, NUP93,
NUS1P3, OCLM, OS9, OSGEP, PAM, PARD6A, PBRM1, PCDHA2, PCDHA5, PDGFB, PDPR, PDX1, PFAS, PHLDB1, PKD1L1-AS1, PLCD1, PNLIP, POLR2I, POLR2J4, POLR2L, PPIA, PPP1R26, PPP1R3D, PPP2R5A, PPP6R2,
PRCP, PREB, PRR11, PSME3, PTCD2, RBM19, RBMXL2, RCE1, RGS12, RGS6, RGS9, RHBDD3, RIF1, RIPOR1, RITA1, RNF8, RNGTT, RNPEPL1, RPA2, RPL19, RPS29, RRN3, RRN3P1, SCAMP1, SCAMP4,
SCAND2P, SERPINA4, SERTAD2, SFI1, SGSH, SH3YL1, SIGMAR1, SKIC3, SLC12A4, SLC39A6, SLC75A1, SLC7A10, SMAD6, SMYD2, SNHG20, SNPH, SNRPA1, SPART, SPR, SPTBN1, SREK1IP1, STAT5A, STK11, STRAP, STUB1,
SULT2A1, SUPT16H, SUZ12, TAF7L, TAF9, TAFAZZIN, TBC1D12, TBCCD1, TCERG1, TECPR2, THOC1, TINF2, TLR6, TM7SF3, TMEM132A, TMEM151B, TMEM50A, TMEM9B, TMPRSS5, TONSL, TPCN1, TRAPPC4, TRIM17, TRIM9, TRIP13,
TRRAP, TUBGCP5, URB2, USP11, USP47, USP49, VPS4B, VPS50, VSX1, WDR77, YAF2, YES1, YIPF5, YLPM1, YWHAQ, ZBED4, ZFHX2, ZFP37, ZKSCAN1, ZKSCAN5, ZMYM4, ZNF273, ZNF688, ZSCAN12, ZW10

Gene set: KCNQ1 knockdown 96h HT29
